Organism: Homo sapiens
Source: Harmonizome dataset NIBR DRUG-seq U2OS MoA Box Gene Expression Profiles
Set type: drug perturbation
Association: gene-drug perturbation associations by differential expression of gene following drug perturbation
Measurement: gene expression by RNA-seq

Increased expression (40):
UBC, CSNK2B, FAU, RPL37A, RPL18A, NDUFA11, COX8A, RPS15, ROMO1, RPS5, RPS27, S100A6, ATOX1, PSMB3, MVP, NCSTN, NDUFA3, RPLP2, EIF5AL1, S100A2, CTDSPL, RUVBL2, RPL18, C19orf33, AURKAIP1,
SSNA1, MRPL52, ATP6V0B, GSTP1, BAX, TAGLN, MLF2, NDUFB10, POLR2L, COX6B1, NDUFB7, SNRPD2, IBTK, RPS7, PHB2

Decreased expression (48):
SEC23B STAT1 YBX1 ADI1 DHRS2 FYTTD1 ELOA PRC1 ACTG1 EEF1A1 NPR2 ACTN1 ARF6 DHX9 FXN TLN1 POC1A FAM131A APEX1 TPGS2 HNRNPLL STMN1 ARL2BP XPO1 HNRNPAB
SEC14L2 TRIAP1 ZC3H11A HEBP1 GCAT PDSS1 POLR1A HNRNPD RPL4 POTEF DDX5 FAM3C PREX1 NME1-NME2 DERL1 MZT1 SLC30A1 GOLGA7 PDE6D YY1 HNRNPA2B1 MAP3K9 RAB5IF

Set: BB-51-DP49_0.1uM
Dose=0.1uM, 2-[(4-but-3-enoxyphenyl)sulfonyl-[[4-(1,2,4-triazol-1-yl)phenyl]methyl]amino]-N-hydroxyacetamide, MMP-9 (Gelatinase B) Inhibitors;MMP-2 (Gelatinase A) Inhibitors targeting MMP2, MMP9 (Novartis, 9827047)
Link: https://pubchem.ncbi.nlm.nih.gov/compound/9827047
